Organism: Rattus norvegicus
Source: Enrichr library DrugMatrix
Set type: genes differentially expressed in rat or human cells and tissues after a compound
Resource: https://ntp.niehs.nih.gov/drugmatrix/

Up-regulated or higher (305):
Cdh17, Vkorc1, Dync1li2, Emc3, Rnasek, Rrbp1, Macrod1, Cops4, Uxt, Acadl, Mst1, Rida, Pnpt1, Herpud1, Fmo1, Atp5f1c, Atp6v0b, Lamtor2, Stard10, Prap1, C17h6orf62-ps1, Rhoa, Urod, Mpc1, Uba2,
Eif2s2, Rpsa, Atp5f1d, Pigu, Sds, Lamp2, Mrps12, Eef1b2, Trappc13, Cstb, Rpl32, Cops9, SULT1C1, Timm10, Gspt1, Atp5po, Adora3, Tgoln2, Grhpr, Ctsf, Psmd2, Sult1a1, Churc1, Slc25a30, Rcl1,
Yipf1, Ndufb8, Hrg, Gchfr, Hsd17b2, Lcat, Fmo3, Tpt1, Akr1d1, Rarres2, Khk, Bnip3l, Clpx, Lrp1, Btf3, Agt, Tfam, Cyp2e1, Rnf10, Kdelr2, Cdo1, Psma6, Insig2, Gnpnat1, Ppp1ca,
Cyp1a2, Clu, Cox18, Sdhb, Gamt, Mrps23, Prdx1, Jagn1, Acaa2, Rbks, Rpl10, Mbl1, Nme2, Nob1, Pmpca, Snx5, Slc7a7, Cul3, Wbp2, Mrpl32, Psmc2, Cks1b, Ehhadh, Fkbp11, LOC366772,
Immt, Vangl1, Eif5, Selenof, Ang, Akap4, Ugt2b15, Cd302, Fabp7, Mpst, Hacl1, Adhfe1, Gk, Mrpl16, Mdh2, Pfdn5, Mrpl9, Rpp14, Fkbp1a, Mrps30, Bsg, Pnpla2, Cdc50a, RGD1563521, Slc2a9,
Rps10, Dio1, Psmb7, Apoa5, Mrps31, Retsat, Cmbl, Atp6v1f, Tmem256, Tns1, C5h1orf174, Zeb1, Mrps35, Hadh, Wdr83os, Retreg1, Tmem14c, Aifm1, Trappc6a, Arl8b, Avpr1a, Rpl39, Eif4a1, Pcbp1, Ypel3,
Cox19, Tsen34, Tagln2, Gdf15, Tmem53, Rpl35a, Ndufs7, Nfe2l2, Tbca, Pon2, Stat3, Fabp2, Myadm, Rps17, Commd6, Tm9sf4, Upb1, Atp1b1, Vps29, Ldhal1, Marchf6, Mtss1, Vmp1, Depp1, Ndufv2,
LOC100125365, Nifk, Rbis, Grpel1, Vegfa, Vps25, A2m, Cfap20, Dnaja2, Ivns1abp, Serpina3n, Degs1, Ndufs2, Msrb1, Cipc, Ttc1, Rnf128, Trir, Rab5if, F10, Ube2b, Ephx1, Hmox1, Timm13, Ethe1,
Nipsnap3a, S100a16, Cox14, Apoa1, Timm23, Hprt1, Auh, Nudt21, Timm8a1, Tpd52l2, Pmvk, Sub1, Tspan12, Sar1b, Ltap1, Amacr, Ugdh, Decr1, Cldn3, Slco2b1, Apoc1, Smim14, Pccb, Pfkfb1, Pgcka1,
Cyp3a23-3a1, Cxcl1, Hmgn1, Cyp2c6, C2, Tmem147, Sec23b, Gstp1, Cyp3a9, Ndufa5, Cisd1, Hsd17b10, Aspg, Fcf1, Acadvl, Pecr, Glul, Yrdc, Plau, Ctsl, Hspe1, Klf9, Ndufa3, Hadhb, Fth1,
Cpt1a, Eif2s1, Rbbp6, Mrpl53, RGD1564906, Asgr2, Ubl3, Wfdc2, S100g, Rbm25l1, Fcgrt, Zfand6, Fmo5, Gch1, Urah, Gnmt, Ninj1, Cela1, Proc, Ssr2, Apcs, Inmt, Mgmt, Comt, Baat,
Itpa, Lage3, Psma2, Lurap1l, Nudt4, Atp5mc1, Ergic1, Pkp2, Gsta2, Ephx2, Tmem205, Pold4, Uqcc2, Mat1a, Uqcrc2, Myd88, Gadd45a, Igfbp2, Popdc2, Pfdn1, Tacr1, Nherf1, Psmb4, Mrps7, Hdip1,
Rack1, Zfp36l1, Rab11a, Arf4, Tmem11

Down-regulated or lower (295):
Abat, Abcb11, Abcc6, Acadm, Acly, Acox1, Acox2, Acp2, Acsl1, Adh1c, Adi1, Adipor2, Agxt2, Aif1, Akr1a1, Akr1c14, Alb, Alcam, Aldh3a2, Aox1, Apoa2, Apoe, Arap1, Arhgef19, Asb8,
Asic3, Tat, Atp5f1a, Atp5mc3, Atp5mf, Atp5pb, Azgp1, Bkgd, Bzw1, C1h11orf58, C1qa, C1qb, C1qc, C1s, C3, C4bpa, C9, Ca3, Canx, Cavin3, Ccdc47, Ccl6, Cd74, Cdc42, Cdh1,
Ces1c, Ces1e, Cfi, Chmp5, Cideb, Clp1, Cope, Copz1, Cp, Cpb2, Cpne3, Creg1, Crot, Csad, Csrp1, Cth, Ctsc, Ctsh, Ctss, Cxcl12, Cxcl9, Cxxc5, Cyp2c11, Cyp2c22, Cyp3a18,
Cyp7a1, Dcaf4, Ddc, Ddx6, Dgat2, Dhrs3, Dhtkd1, Dmap1, Dnajc3, Dnase1l3, Dpys, Dstn, Echs1, Eci3, Ei24, Enpp1, Fabp1, Fads1, Fam120a, Fasn, Fbxo9, Fcgr3a, Fetub, Furin, G0s2,
Gbe1, Gc, Gda, Gls2, Gnb1, Gstm1, Gsta3, Gstt3, Gucy1b2, Hao2, Hck, Hibadh, Hmga2, Hnrnpm, Hp, Hsbp1, Hsd17b6, HSD3B, Hsd3b7, Hspa5, Hspa8, Iah1, Ibsp, Id2, Inhbe, Irak1,
Isca2, Itih3, Itih4, Ivd, Jkamp, Kank1, Kat2b, Klf15, Pnp, Klkb1, Kynu, Lamp1, Ldha, Lgals8, LOC100910973, LOC120101643, LOC690768, Ly86, Maob, Map2k5, Mat2b, Med11, Mgst1, Mrfap1, Mrpl18,
Mrps16, Mrps5, Msmo1, Mtarc1, Mtarc2, Naxd, Naxe, Ndufb11, Ndufb7, Nipsnap1, Nit1, Nit2, Nlgn2, Nnt, Npc2, Nr1h3, Nr1h4, Nrep, Nsdhl, Nt5e, Oaf, Orm1, Osgin1, Otc, P4hb,
Pabir1, Pacc1, Pah, Pbld1, Pck1, Pdia3, Pdia5, Pdrg1, Pgam1, Pgap6, Pgk1, Pgrmc1, Phb2, Phlda3, Pigr, Pkdcc, Pklr, Plac8, Plg, Plpp3, Pon1, Ppp1r3c, Pqbp1, Prdx4, Prelid1,
Psma4, Psma5, Psmb10, Psmb9, Psme1, Psme2, Psmg1, Rad23b, Rbp1, Reep6, RGD1309362, RGD1565157, RGD1565889, Rnase4, Rnaset2, Rpl12, Rpl29, Rps11, Rps19, Rps8, RT1-Da, Samm50, Sat2, Sc5d, Sec11a,
Selenbp1, Selenop, Serp1, Serpina10, Serpina3c, Serpina3m, Serpind1, Serping1, Sert1, Sgta, Shmt2, Skap2, Slc10a1, Slc22a18, Slc27a2, Slc7a9, Snw1, Sod1, Sod2, Sparc, Spcs3, Spp2, Sptbn1, Sqor, Srrm2,
Srsf5, Ssna1, St3gal6, Stac3, Stat1, Stat2, Stbd1, Sult2a1, Sumo3, Supt16h, Swi5, Sypl1, Taldo1, Tcp1, Tgm2, Tm4sf4, Tmed10, Tmed2, Tmed7, Tmed9, Tmem150a, Tmem176a, Tmem50a, Tprg1l, Tram1,
Trim5, Tsc22d1, Tsku, Tst, Ttc19, Tuba1b, Tubb4b, Txn1, Tyrobp, Ube2l6, Ufsp2, Ugp2, Uqcrh, Uso1, Vdac3, Vps51, Wbp1l, Xylb, Znrf1

Set: Promethazine-2.3 mg/kg in Saline-Rat-Liver-5d
